Organism: Homo sapiens
Source: Enrichr library LINCS L1000 Chem Pert
Set type: genes differentially expressed after treatment with a drug or compound
Resource: https://clue.io/

Up-regulated or higher (125):
- GAPDH (glyceraldehyde-3-phosphate dehydrogenase)
- EPN2 (epsin 2)
- CWC25 (CWC25 spliceosome associated protein)
- ASRGL1 (asparaginase and isoaspartyl peptidase 1)
- IQGAP1 (IQ motif containing GTPase activating protein 1)
- SPAG7 (sperm associated antigen 7)
- BCR (BCR activator of RhoGEF and GTPase)
- CAPRIN1 (cell cycle associated protein 1)
- EIF1AX (eukaryotic translation initiation factor 1A X-linked)
- DACT1 (dishevelled binding antagonist of beta catenin 1)
- MEST (mesoderm specific transcript)
- CDHR1 (cadherin related family member 1)
- SERPINB13 (serpin family B member 13)
- ETAA1 (ETAA1 activator of ATR kinase)
- HBB (hemoglobin subunit beta)
- PPP2R5D (protein phosphatase 2 regulatory subunit B'delta)
- APEH (acylaminoacyl-peptide hydrolase)
- NPRL3 (NPR3 like, GATOR1 complex subunit)
- BTF3P11 (basic transcription factor 3 pseudogene 11)
- ASPN (asporin)
- CBLL1 (Cbl proto-oncogene like 1)
- GRID2 (glutamate ionotropic receptor delta type subunit 2)
- DPM2 (dolichyl-phosphate mannosyltransferase subunit 2, regulatory)
- CALU (calumenin)
- MAIP1 (matrix AAA peptidase interacting protein 1)
- GPER1 (G protein-coupled estrogen receptor 1)
- SLC30A10 (solute carrier family 30 member 10)
- ALDH1A3 (aldehyde dehydrogenase 1 family member A3)
- EZH1 (enhancer of zeste 1 polycomb repressive complex 2 subunit)
- CDKN2D (cyclin dependent kinase inhibitor 2D)
- ANXA2P2 (annexin A2 pseudogene 2)
- ASCC3 (activating signal cointegrator 1 complex subunit 3)
- CTF1 (cardiotrophin 1)
- CREB1 (cAMP responsive element binding protein 1)
- COX7A2 (cytochrome c oxidase subunit 7A2)
- APOE (apolipoprotein E)
- APBB2 (amyloid beta precursor protein binding family B member 2)
- PPP1R14B (protein phosphatase 1 regulatory inhibitor subunit 14B)
- JUN (Jun proto-oncogene, AP-1 transcription factor subunit)
- CFI (complement factor I)
- NPR2 (natriuretic peptide receptor 2)
- SNCA (synuclein alpha)
- SOD2 (superoxide dismutase 2)
- HAUS5 (HAUS augmin like complex subunit 5)
- HEY1 (hes related family bHLH transcription factor with YRPW motif 1)
- ECHS1 (enoyl-CoA hydratase, short chain 1)
- SQLE (squalene epoxidase)
- LINC00574 (long independently transcribed non-coding RNA 574)
- ALPG (alkaline phosphatase, germ cell)
- RENBP (renin binding protein)
- ARHGAP33 (Rho GTPase activating protein 33)
- SNX6 (sorting nexin 6)
- ADCK2 (aarF domain containing kinase 2)
- BABAM2 (BRISC and BRCA1 A complex member 2)
- FGA (fibrinogen alpha chain)
- CHRM5 (cholinergic receptor muscarinic 5)
- GYS1 (glycogen synthase 1)
- TCF12 (transcription factor 12)
- HLF (HLF transcription factor, PAR bZIP family member)
- ADCYAP1 (adenylate cyclase activating polypeptide 1)
- NQO2 (N-ribosyldihydronicotinamide:quinone dehydrogenase 2)
- ABR (ABR activator of RhoGEF and GTPase)
- CEP85 (centrosomal protein 85)
- GAR1 (GAR1 ribonucleoprotein)
- PLXNA1 (plexin A1)
- PTK2B (protein tyrosine kinase 2 beta)
- AKT1 (AKT serine/threonine kinase 1)
- SRC (SRC proto-oncogene, non-receptor tyrosine kinase)
- AKAP13 (A-kinase anchoring protein 13)
- PODXL (podocalyxin like)
- CDV3 (CDV3 homolog)
- COCH (cochlin)
- PRKAG2 (protein kinase AMP-activated non-catalytic subunit gamma 2)
- IL17RB (interleukin 17 receptor B)
- SYNGR3 (synaptogyrin 3)
- ANXA2P1 (annexin A2 pseudogene 1)
- PDLIM1 (PDZ and LIM domain 1)
- CCDC144A (coiled-coil domain containing 144A)
- CASP10 (caspase 10)
- ATP5MJ (ATP synthase membrane subunit j)
- CCL25 (C-C motif chemokine ligand 25)
- CLDN8 (claudin 8)
- CFH (complement factor H)
- RALBP1 (ralA binding protein 1)
- ARHGEF3 (Rho guanine nucleotide exchange factor 3)
- DNAJB4 (DnaJ heat shock protein family (Hsp40) member B4)
- ESYT1 (extended synaptotagmin 1)
- CALM1 (calmodulin 1)
- CEP72 (centrosomal protein 72)
- ASIC2 (acid sensing ion channel subunit 2)
- CCKAR (cholecystokinin A receptor)
- ALMS1 (ALMS1 centrosome and basal body associated protein)
- PRY (PTPN13 like Y-linked)
- ANKRA2 (ankyrin repeat family A member 2)
- CASKIN2 (CASK interacting protein 2)
- DLGAP2 (DLG associated protein 2)
- ELL (elongation factor for RNA polymerase II)
- SPINK2 (serine peptidase inhibitor Kazal type 2)
- AKT3 (AKT serine/threonine kinase 3)
- ATG12 (autophagy related 12)
- ACBD3 (acyl-CoA binding domain containing 3)
- ERLIN1 (ER lipid raft associated 1)
- POGLUT2 (protein O-glucosyltransferase 2)
- KHDRBS3 (KH RNA binding domain containing, signal transduction associated 3)
- DSG2 (desmoglein 2)
- RNASEH2A (ribonuclease H2 subunit A)
- CD55 (CD55 molecule (Cromer blood group))
- ADAMTS7 (ADAM metallopeptidase with thrombospondin type 1 motif 7)
- PLS1 (plastin 1)
- EDEM2 (ER degradation enhancing alpha-mannosidase like protein 2)
- PPIL2 (peptidylprolyl isomerase like 2)
- ASCL1 (achaete-scute family bHLH transcription factor 1)
- RPL18 (ribosomal protein L18)
- FNDC4 (fibronectin type III domain containing 4)
- ARTN (artemin)
- HSD17B11 (hydroxysteroid 17-beta dehydrogenase 11)
- PKP3 (plakophilin 3)
- LIMCH1 (LIM and calponin homology domains 1)
- CUL5 (cullin 5)
- KAT7 (lysine acetyltransferase 7)
- CAPN10 (calpain 10)
- DDR2 (discoidin domain receptor tyrosine kinase 2)
- CRBN (cereblon)
- IDH2 (isocitrate dehydrogenase (NADP(+)) 2)
- IL1R2 (interleukin 1 receptor type 2)

Down-regulated or lower (74):
- COASY (Coenzyme A synthase)
- CPNE3 (copine 3)
- GABPB1 (GA binding protein transcription factor subunit beta 1)
- C6orf62 (chromosome 6 open reading frame 62)
- FGF2 (fibroblast growth factor 2)
- HNRNPL (heterogeneous nuclear ribonucleoprotein L)
- LPGAT1 (lysophosphatidylglycerol acyltransferase 1)
- ARL6IP1 (ARL6 interacting reticulophagy regulator 1)
- APBA2 (amyloid beta precursor protein binding family A member 2)
- HMGCR (3-hydroxy-3-methylglutaryl-CoA reductase)
- C19orf53 (chromosome 19 open reading frame 53)
- CYB561D2 (cytochrome b561 family member D2)
- SLF2 (SMC5/6 complex localization factor 2)
- CASP3 (caspase 3)
- ATP2C1 (ATPase secretory pathway Ca2+ transporting 1)
- AUH (AU RNA binding methylglutaconyl-CoA hydratase)
- SMNDC1 (survival motor neuron domain containing 1)
- GUCY1A2 (guanylate cyclase 1 soluble subunit alpha 2)
- DGKA (diacylglycerol kinase alpha)
- CCT5 (chaperonin containing TCP1 subunit 5)
- CINP (cyclin dependent kinase 2 interacting protein)
- RRN3 (RNA polymerase I transcription factor RRN3)
- APOOL (apolipoprotein O like)
- CABIN1 (calcineurin binding protein 1)
- CD44 (CD44 molecule (IN blood group))
- TLE1 (TLE family member 1, transcriptional corepressor)
- ASIC1 (acid sensing ion channel subunit 1)
- C8orf44 (chromosome 8 putative open reading frame 44)
- COPB2 (coat protein complex I subunit beta 2)
- TGFBR2 (transforming growth factor beta receptor 2)
- RFX5 (regulatory factor X5)
- FZD7 (frizzled class receptor 7)
- FLJ11292
- ABHD2 (abhydrolase domain containing 2, acylglycerol lipase)
- H2AC4 (H2A clustered histone 4)
- HLA-DRA (major histocompatibility complex, class II, DR alpha)
- CLIC3 (CLIC family member 3)
- ARL1 (ARF like GTPase 1)
- ARFGEF1 (ARF guanine nucleotide exchange factor 1)
- AKAP9 (A-kinase anchoring protein 9)
- HTR2C (5-hydroxytryptamine receptor 2C)
- SRC (SRC proto-oncogene, non-receptor tyrosine kinase)
- EED (embryonic ectoderm development)
- PAK6 (p21 (RAC1) activated kinase 6)
- EFCAB14 (EF-hand calcium binding domain 14)
- SESN1 (sestrin 1)
- TSPAN4 (tetraspanin 4)
- HS6ST1 (heparan sulfate 6-O-sulfotransferase 1)
- MYO1F (myosin IF)
- ADAM3A (ADAM metallopeptidase domain 3A (pseudogene))
- ADGRE3 (adhesion G protein-coupled receptor E3)
- DUSP4 (dual specificity phosphatase 4)
- CSTF1 (cleavage stimulation factor subunit 1)
- AMD1 (adenosylmethionine decarboxylase 1)
- DDX5 (DEAD-box helicase 5)
- DLEC1 (DLEC1 cilia and flagella associated protein)
- GRAMD4 (GRAM domain containing 4)
- PRKACA (protein kinase cAMP-activated catalytic subunit alpha)
- CTTN (cortactin)
- FER1L4 (fer-1 like family member 4 (pseudogene))
- CDK19 (cyclin dependent kinase 19)
- FXYD7 (FXYD domain containing ion transport regulator 7)
- CMA1 (chymase 1)
- CDH4 (cadherin 4)
- RECK (reversion inducing cysteine rich protein with kazal motifs)
- DPP6 (dipeptidyl peptidase like 6)
- DCHS1 (dachsous cadherin-related 1)
- ADAMTS6 (ADAM metallopeptidase with thrombospondin type 1 motif 6)
- H2AC6 (H2A clustered histone 6)
- CDC25A (cell division cycle 25A)
- EIF4EBP1 (eukaryotic translation initiation factor 4E binding protein 1)
- CDS1 (CDP-diacylglycerol synthase 1)
- HS3ST1 (heparan sulfate-glucosamine 3-sulfotransferase 1)
- CNOT4 (CCR4-NOT transcription complex subunit 4)

Gene list: CPC019 VCAP 24H-BRD-K85818861-10.0
